Gene list: CRCGN015_MCF10A.TP53.M_24H:H03
Species: Homo sapiens
Database: Harmonizome dataset Carcinogenome Chemical Perturbation Carcinogenicity Signatures
Description: 3,3'-dimethoxybenzidine.2hcl 11.27 um perturbation at 24 h in MCF10A.TP53.M (Carcinogenome)
Set type: small molecule perturbation
Association: gene-small molecule perturbation associations by differential expression of gene following small molecule perturbation
Measurement: gene expression by L1000 assay

Increased expression (21):
- ST6GALNAC2 (ST6 N-acetylgalactosaminide alpha-2,6-sialyltransferase 2)
- SPAG4 (sperm associated antigen 4)
- KCTD5 (potassium channel tetramerization domain containing 5)
- CDCA4 (cell division cycle associated 4)
- TBX2 (T-box transcription factor 2)
- KLHL9 (kelch like family member 9)
- IGHMBP2 (immunoglobulin mu DNA binding protein 2)
- CCL2 (C-C motif chemokine ligand 2)
- TECR (trans-2,3-enoyl-CoA reductase)
- TGFBR2 (transforming growth factor beta receptor 2)
- PLEKHJ1 (pleckstrin homology domain containing J1)
- INTS5 (integrator complex subunit 5)
- MRFAP1L1 (Morf4 family associated protein 1 like 1)
- AIFM1 (apoptosis inducing factor mitochondria associated 1)
- DPM3 (dolichyl-phosphate mannosyltransferase subunit 3, regulatory)
- EIF4ENIF1 (eukaryotic translation initiation factor 4E nuclear import factor 1)
- ALG5 (ALG5 dolichyl-phosphate beta-glucosyltransferase)
- HLA-DRA (major histocompatibility complex, class II, DR alpha)
- QDPR (quinoid dihydropteridine reductase)
- TEX2 (testis expressed 2)
- ARL4D (ARF like GTPase 4D)

Decreased expression (36):
HSPA8, COG7, HMG20B, CCNB1, CD320, PTK2, SORBS3, KATNIP, BASP1, SNCA, CDH15, RPA3, ROBO3, CAND1, POLR3E, SCHIP1, VPS8, RNFT1-DT, MAGEH1, TRDMT1, ARMCX5-GPRASP2, DUSP14, CSAD, CENPQ, MYO15A,
SMIM5, UBFD1, PRDM13, SGK1, TENM1, LRP1B, LOC122539214, COTL1, MAGI2, TBC1D15, CFAP69
